ZNF420
Homo sapiens, CM4AI KOLF21J CRISPRi Gene Perturbation Atlas, Harmonizome

Up-regulated genes (253):
MORC1 EBF2 DSCC1 RPS10 C8orf48 SMIM43 ZNF844 ENC1 FFAR4 TM9SF2 ZNF837 BEAN1 ACKR1 PLB1 ISL2 BCAS2 SPDEF FOXI2 GOLGA6B GPR78 ZNF683 MINDY4B GJD4 NRN1 B4GALNT1
NDUFB3 SCRG1 KCNE1 ENY2 SLC11A1 SCEL IL12A NUFIP1 EDN3 LCNL1 A2ML1 IKZF3 ZNF333 MT1M OR2F1 MMP3 CT55 ASB17 ADH1A DRD2 TSPAN1 SPI1 SLC51B WIPF3 VSIG10L2
KCNG4 ADAT3 PHB1 CCDC198 ADAM12 CFL1 DEFB108B YIPF7 C11orf87 EIF3M GDPD5 IRAK1BP1 NOP58 PDCD1LG2 EFR3A PRSS21 B4GALNT2 PIWIL4 DKK1 PLEKHS1 MED28 OR2B11 NODAL RNF227 TBC1D28
CD52 TRIM50 TEKTL1 BOLA2 HGF ZNF570 TBP NR4A3 HMGN1 TRAM1 RBM44 SERPINA11 EBI3 ADIG SAMD7 MATCAP2 KCTD3 EEF1AKMT3 ZNF143 ISG20 TBCEL HRH1 FUCA2 ZSWIM2 MYOZ2
TPPP NCKAP1L ATOH1 MCMDC2 LYL1 TMEM52B SLC2A5 CCDC159 CXCR5 BTBD19 HDX FAIM2 GABRR1 DMRTB1 GABRA6 SPATA1 CATIP CHST1 MYOM2 MTNR1B RFC2 WEE2 ALPG SLC22A17 TMCO5A
RIIAD1 ASB5 PRKD1 THBD COMP TBX20 HCRTR1 CTNNAL1 CPB1 MR1 LVRN SH3KBP1 MMP21 KLHL34 DEK RAX2 GBP3 BCL2L12 RTN4 C2orf66 PCDHGB4 FMO1 OCSTAMP GATA1 POLR3G
ANKIB1 SMURF2 NRAP HTRA4 NOLC1 FAM114A2 ZNF214 PTRHD1 EMCN ELFN2 NLRP5 TCF7 ELAVL4 C3orf80 KCNS2 PYROXD2 PCDH10 ALDH3B2 CNDP1 EFCAB12 LRRC66 NMT1 MYOM3 CLCA1 CCDC126
KLRF2 SERPINB8 CD274 SLF2 SELP RHAG FARP1 IGSF22 LPA LOC107986837 CPHXL2 B3GNT9 SCGN SH2D1A SAG CASP4 TKFC OR9H1 SYNGR4 CYP4B1 AGR2 ARHGDIB PANK4 ACER1 TMPRSS15
BTNL9 DHRS9 CHRNA6 PTGIR FOXP2 CSNK2A2IP PCDH1 UTP25 WFDC13 SPATA31H1 BCO1 GOLGA6C CYP3A4 EDN1 OXGR1 XTBD1 MYH13 CSAG1 OR51M1 TLR8 SLC38A10 SYCP2 TCN2 AOAH TKTL1
IL17B NBPF12 MUSTN1 GH1 SUN3 SIGLEC5 MS4A6E HMX3 CIITA CST11 MUC22 CD1C GFAP RICTOR MAFA CXorf58 SPRR2D TPH1 OTP CNTNAP5 FILIP1 GSTT2 POF1B IFITM10 NPIPA3
GLRA3 MTCH2 MISP3
